Organism: Mus musculus
Source: Enrichr library HDSigDB Mouse 2021
Set type: gene signatures collected for Huntington's disease research
Resource: https://www.hdinhd.org/

Genes (700):
Aak1, Abca1, Abca5, Abcf2, Abcg2, Abhd2, Ablim1, Acads, Acat2, Ackr3, Acot7, Acox1, Acsbg1, Acss3, Actl6b, Actn2, Actr10, Actr1a, Adam23, Adarb1, Adcy2, Add3, Adgra3, Adgrg1, Adi1,
Aff1, Agpat5, Agt, Ahcyl1, Ahcyl2, Ahnak, Ak4, Akap7, Alas1, Aldh1a7, Aldh1l1, Aldh2, Aldh4a1, Aldh6a1, Aldh7a1, Aldh9a1, Aldoc, Amacr, Amph, Amz2, Anp32e, Ap2s1, Ap3m2, Apbb1, Apc,
Aph1a, Apoe, Apoo, Appl2, Aqp1, Aqp4, Arb2a, Arhgef12, Arhgef40, Arhgef6, Arid5b, Arpc1a, Arpc2, Arpc5l, Asap1, Ascl1, Asns, Asph, Asrgl1, Atox1, Atp1a2, Atp1b2, Atp6v0b, Atp6v0d1, Atrx,
Atxn7, Axl, B3gnt2, Baalc, Bag1, Bbox1, Bcar3, Bcat2, Bcl2, Becn1, Blvra, Bmerb1, Bmp7, Bmpr1a, Btg1, Bud31, Cacng2, Cacybp, Cadm1, Camsap2, Capn2, Carmil1, Cat, Cbs, Cck,
Cckbr, Ccni, Cd302, Cd81, Cdc14b, Cdc37l1, Cdc42ep4, Cdh12, Cdh2, Cdk2ap1rt, Cdkn2d, Cfap20, Chd1, Chd9, Chpt1, Chrdl1, Chst2, Chsy1, Ciapin1, Cisd1, Cldn10, Clec3b, Clta, Clu, Cnn3,
Cnot4, Cnpy2, Cog8, Comt, Copb1, Cops3, Cops4, Cops7a, Cpe, Cpne3, Creld1, Crh, Crhbp, Crim1, Cryl1, Crym, Csnk1a1, Cspg5, Cst3, Ctbs, Ctnnd1, Ctsb, Ctsh, Cul2, Cx3cl1,
Cxcr4, Cyth2, Dag1, Dbi, Dctn3, Dctpp1, Ddah1, Ddah2, Ddit4, Ddx46, Decr1, Def8, Dera, Desi2, Dglucy, Dguok, Dhps, Diablo, Dio2, Dlg3, Dlgap1, Dock4, Dop1b, Dstn, Dtna,
Ebp, Eci3, Ecm1, Ednrb, Efcab14, Efemp1, Efhc2, Egfr, Eif3k, Eif6, Elavl1, Elovl2, Elp5, Emc1, Emc3, Emc9, Emx2, Eno2, Ensa, Epas1, Ephx1, Eps8, Ercc3, Erlin2, Erp29,
Etnppl, Exosc7, Extl1, Ezr, F3, Fabp3, Fads1, Fah, Fam107a, Fam120a, Fam131a, Farsa, Fas, Fat1, Fbln1, Fbxl7, Fbxo9, Fem1c, Fermt2, Fgf2, Fgfr3, Fhl2, Fkbp1b, Foxf1, Foxo1,
Fry, Fstl1, Fth1, Fxyd1, Fyn, Gabbr2, Gabrb1, Gabrd, Gad1, Gad2, Gatc, Gatm, Gfap, Ggcx, Gja1, Glud1, Glul, Gmnn, Gna12, Gnai3, Gnas, Gnaz, Gng12, Gng3, Gng5,
Golim4, Gorasp2, Got1, Gpc5, Gpd1l, Gpm6b, Gpr137b, Gprasp1, Gpx4, Gtf2f1, Gtf3a, Hadhb, Hbp1, Hcfc1r1, Hebp2, Heph, Hes1, Hexb, Hif1a, Hint1, Hivep2, Hmox2, Hsd17b6, Hsdl2, Hspa8,
Hspb8, Htra1, Htra2, Id1, Id4, Idh1, Idh2, Idh3a, Idh3b, Idh3g, Ifngr1, Igfbp5, Igfbp7, Il17rb, Il33, Il6st, Immt, Imp3, Inpp5j, Ipo7, Iqck, Itga6, Itgav, Itgb5, Itm2c,
Itpkb, Itpr2, Itsn1, Jpt1, Jtb, Kank1, Kat2b, Kcnf1, Kcnj16, Kcnn3, Kcns3, Khk, Kifap3, Klhdc10, Kpna3, Lamb2, Lamc1, Lancl2, Laptm4a, Leprot, Lgr4, Lhx2, Lims1, Lin7c, Lpin1,
Lpp, Lrig1, Lrp10, Lrp4, Lrrc47, Lsm4, Ly75, Lyrm4, Macf1, Maged1, Maged2, Magi2, Maoa, Map2k5, Map3k13, Map3k5, Map3k9, Mapre1, Max, Mcat, Mcoln1, Mdh2, Me3, Med13, Med8,
Meis2, Mertk, Mfap3l, Mfsd2b, Mical2, Mid1, Mios, Mlc1, Mmut, Moap1, Mob1a, Moxd1, Mpp1, Mrps12, Mrps33, Mrps34, Mrps7, Msn, Msx1, Mt3, Mtm1, Mtmr1, Mto1, Mtx2, Mxi1,
Mybpc1, Myo10, Myo5a, Nans, Nav2, Ncan, Ndp, Ndrg2, Ndufaf4, Ndufb2, Ndufs2, Ndufs8, Nebl, Nell1, Neto2, Neu1, Nfe2l2, Nfib, Ngly1, Nif3l1, Nipbl, Nme1, Nmnat2, Nop16, Notch2,
Npas3, Nqo1, Nr2e1, Nrep, Nsf, Nsl1, Nt5e, Ntrk2, Nxt2, Opcml, Optn, Osbpl11, Otub1, Paics, Pak5, Palld, Papolg, Parp2, Pax6, Pbxip1, Pcf11, Pcsk1, Pcyox1l, Pdcd6, Pde4dip,
Pdf, Pdgfc, Pdlim5, Pgk1, Pgm1, Phf2, Phgdh, Pias2, Pik3c2a, Pik3ip1, Pin1rt1, Pink1, Pipox, Pitpna, Pitpnc1, Plaat1, Plekhf2, Plod2, Plpp3, Plscr4, Pltp, Plxdc1, Pmm1, Pmp2, Pola1,
Poldip3, Polr3k, Pon2, Pou2f1, Ppfia2, Ppp1r3c, Ppp1r7, Ppp2r5a, Ppp2r5d, Prcp, Prdm10, Prdx1, Prdx6, Prkca, Prkcb, Prkd3, Prodh, Prpf40a, Prpsap1, Psat1, Psma1, Psma5, Psma7, Psmb5, Psmb7,
Psmc3, Psmd7, Ptch1, Ptgds, Ptn, Ptp4a1, Ptpn13, Ptpn3, Ptprg, Ptprn, Ptprz1, Pttg1ip, Pum1, Pygm, Rab2a, Rab31, Rabif, Rad1, Ralb, Rap1gds1, Rbm15, Rbp1, Rbpms, Reep1, Rer1,
Retreg2, Rgcc, Rgs20, Rgs4, Rhobtb3, Rhoq, Rhot2, Rida, Rims2, Rin2, Rit1, Rit2, Rnf139, Rnf41, Rnf8, Rnft2, Rnps1, Ro60, Rpa3, Rpl5, Rps27l, Rsbn1, Rtn4, Rybp, Ryr1,
Ryr3, S100a13, S1pr1, Sall2, Samm50, Sash1, Sat1, Scara3, Scg5, Scrg1, Sdc2, Sdc4, Sec14l1, Sec61a2, Selenbp1, Septin11, Septin2, Septin8, Serp1, Serpine2, Serpinf1, Setbp1, Setdb1, Sgpl1, Sh3glb1,
Sirt1, Skap2, Slc14a1, Slc15a2, Slc1a2, Slc1a3, Slc1a4, Slc25a11, Slc25a20, Slc25a4, Slc29a1, Slc30a3, Slc35b1, Slc35d1, Slc46a3, Slc4a4, Slc6a1, Slc75a1, Slc7a10, Slc7a11, Slc9a1, Slco1c1, Smarca4, Smchd1, Smox,
Smurf2, Smyd2, Smyd3, Snap91, Snn, Snta1, Snu13, Snx5, Son, Sorbs1, Sox9, Spacdr, Sparcl1, Spon1, Spring1, Srd5a1, Sri, Srpx, Srsf9, Sst, St8sia3, Stk25, Stmn1, Stom, Suclg2,
Suco, Sult4a1, Swap70, Tab2, Tacc1, Tacc2, Taf4, Tasor, Tcea1, Tcf7l2, Tfpt, Tgds, Tgfbr3, Tgif1, Timp3, Tlr4, Tmbim6, Tmem100, Tmem151b, Tmem176b, Tmem35a, Tmem47, Tmem94, Tmod1, Tmx1,
Tnc, Tnfsf13, Tnik, Tns3, Tob1, Tob2, Tor1a, Tox4, Tpcn1, Tpd52l1, Tpgs2, Tpp1, Tram1, Trappc2l, Trib1, Tril, Trip6, Tro, Trpm3, Trps1, Tspan3, Tspan6, Tsr2, Tst, Tstd2,
Ttyh1, Tubb2a, Tubb2b, Tubg2, Tubgcp4, Tug1, Tusc2, Txnl4b, Ubap1, Ubl4a, Ubr2, Ubr5, Uchl1, Ufd1, Ugp2, Ung, Uqcrc1, Uqcrq, Usp3, Vamp1, Vamp4, Vasp, Vdac3, Vim, Vps16,
Vrk3, Vti1b, Wapl, Wasf3, Wdr37, Wdr74, Wfs1, Wif1, Wls, Wwox, Wwtr1, Yes1, Ywhaz, Zbtb20, Zdhhc3, Zdhhc4, Zfand5, Zfhx4, Zfp36l1, Zfp36l2, Zhx2, Zhx3, Zic1, Zmat4, Zmynd11

Gene set: Astrocyte Gene Module From Cerebral Cortex PMID18849986
Study: PMID:18849986
